# R1881 13766 human GSE22606 sample 3048

Organism: Homo sapiens
Source: Enrichr library Drug Perturbations from GEO
Set type: genes differentially expressed after treatment with a drug or compound
Resource: http://www.ncbi.nlm.nih.gov/geo/

Up-regulated or higher (336):
TXNDC16, PLPP1, NAT1, OTULIN, STEAP4, AQP11, MALL, HK1, TPD52, FMO4, ANGPT2, KMT2A, PFKFB2, NKX3-1, FICD, IMPDH1, MBOAT2, THSD1P1, UAP1, C19orf48P, FOXD4, DUSP5, MNMIP1, MIR22HG, SPDEF,
TMTC2, MERTK, CTBP1-AS, GMPPB, LIFR, MPHOSPH9, MALT1, NOSTRIN, GADD45G, DISP1, ADAM7, PCTP, UGDH, LPIN1, KRT6B, TM4SF1, DHCR24, ANK1, TFPT, MMP10, B3GALT4, SPOCK1, GRHL1, CMC2, NCEH1,
FBXO38, FXYD3, C1orf21, BCAR3, DHRS2, RNASE4, SCD, SLC15A2, HSPA2, KLF4, PROSER2, SEC24B, IGFBP3, ELL2, LIN7B, LINC00844, ASRGL1, LDLR, ST6GALNAC1, PLPP6, PPFIA3, CYP2U1, ACAD8, RAB27A, ANG,
SLC35F2, MMP12, SOCS2, NTAQ1, CRLS1, UGT2B28, SIPA1L2, ELOVL7, CENPN, LAT2, CREB3L4, CHAC1, CORO2A, TNFRSF19, PDIA5, IQGAP2, STARD4, SEC11C, TUBA3D, TMEM268, C17orf58, STYXL2, CTNNA2, NXF2, FGD4,
CXCL11, AGR2, LOC100133660, HMOX1, CBLL1, RFX6, POTEM, BICD2, LPAR3, ACOT9, CYTH1, ADAM32, ORM1, SMIM31, ATAD2, F5, CDK3, CDC25A, SORD, PNMA1, STK39, TMEM87B, TCIM, TARP, KRT6A,
SASH1, TRPM8, VLDLR, TMPRSS11E, SNHG11, SLC16A6, HMGCR, ZBTB24, INSIG1, KLF5, TIPARP, PMEPA1, GLUL, WWTR1, MICAL1, EDEM3, DNAJC10, LOC100289775, CSGALNACT1, FLJ31715, KLK2, NNMT, PEX10, MAF, HMGCS1,
OSBPL6, ERN1, ORM2, TRIM48, GLUD1, AFF3, MPC2, PTPN21, TMEM79, CHRNA2, HPGD, IGF1R, FADS1, KCNRG, SLC41A1, AZGP1P1, GLMP, TMPRSS2, FZD5, LXN, WNT7B, PTGER4, GNMT, FAM13A-AS1, FHDC1,
UBD, HES4, NBL1, LOC100996425, SH3BGRL, SLC7A11, TTC13, ECI2, C1orf122, ACACA, OTULINL, NDFIP2, TRGC2, SLC1A5, ANKH, CDR2, DBI, TENM1, PPM1A, ITGAV, MAPK6, RPS16P5, MYBPC1, DUBR, MGLL,
PTPRM, MANF, CDYL2, MRPS18A, NIBAN1, NCAPD3, ALDH4A1, PMAIP1, LOC100131354, KLK4, SPRYD7, PCOTH, HSD17B11, DIPK1A, PGC, ABCC4, KLK3, ABHD3, ZNF385B, SLITRK6, LOC100128737, BIRC3, NDRG1, SDF2L1, FBXL8,
ZNF613, FKBP5, BMPR1A, SCAP, PRKCH, HLA-DMA, EPDR1, HMGCS2, SMPD2, SPCS3, ORC5, HOMER2, INPP4B, C2orf76, IRS2, NXF2B, SLC45A3, MTFP1, SLC19A2, ABHD2, CRYBG1, MAK, CRIM1, SMS, MLPH,
WIPI1, SELENOS, RHOU, H4C8, HES6, SDCBP2, IL10RB-DT, MAP9, CCL8, HERC3, CLGN, EAF2, ALDH1A3, TSPAN13, MSMB, MTMR9, RPS6KA3, MIPEP, SLC25A20, LOC81691, ELOVL5, SDK1, KDELR3, SLC26A3, KCTD9,
EGF, C1orf226, PRAG1, SYNGR3, ANKRD37, KCTD3, RRAS, PXDN, AZGP1, CDC42EP3, FAM174B, LOC157740, SNAI2, RASD1, NUDT9, RAB3B, SLC43A1, CADPS2, PGM3, VPS26B, SLC39A7, ANKRD22, FKBP11, FRK, SPHAR,
ODC1, GLB1L2, DNAJB9, TNFAIP3, SELENOP, TRPM4, CLDN8, GMPPA, DNAJC3, S100P, HES1, C9orf152, BMPR1B, OAT, TMCC3, RAB4A, SLC39A10, GLRX2, CNTNAP2, HSPA13, SC5D, CCDC141, CXCL10, SGK1, LOC100507039,
ERRFI1, GALNT7, ELMO2, MAFF, ERO1A, GBP1, PLPP5, ACSL3, SAT1, HERPUD1, GPT2

Down-regulated or lower (264):
BCHE, BMX, MANEA, GCG, ASZ1, DTL, KIF4A, MYNN, EPB41L4A-AS1, PMS2CL, ZYG11A, LINC01138, SNHG16, CDCA7L, BROX, CAMK2N1, UBE2C, ANLN, ABCA12, HIBADH, RETREG1, CDH26, ADM, LRRC31, MACIR,
GASK1B, LOC100510692, TMEM38B, LDHB, CEL, MCM4, S1PR3, ACTRT3, ERV3-2, COL5A2, ENO2, DDC, CDCA5, RAI14, GUSBP15, WASIR1, MYH10, IGIP, SESN1, PRAC1, COLEC12, PTPRR, SNHG4, ANKRD20A9P, LOC727820,
TSPAN8, EEIG2, DLGAP5, LMNB1, PFKM, CEP55, BARD1, PCLAF, CPNE1, GGH, TCF19, SNHG12, HOXA10, LOC100289026, SIPA1L1, MTA1, CDC20, ARNT2, LRRN1, STXBP5L, ODAM, ANXA9, ATP11C, ATG3, RGS17,
GPC6, PEG3-AS1, LGALS3BP, SLC9A7, PIK3IP1, PIK3R3, ACKR3, GALNT10, PRC1, ZWINT, GRAMD1C, TUBA1A, SMAD7, UGT2B15, CTBP1, MCM2, PTBP2, ATP1B1, SAMHD1, TP53, NAP1L5, RABL3, MYC, OPRK1, WNT10B,
CCNG2, MAN1A1, LAPTM4B, SPECC1, MAFB, SLC18B1, HMMR, TULP4, TARS3, FBL, STRBP, RCAN3, LOC100506591, DDB2, TOP2A, SNHG1, EGLN3, WLS, ZNF367, FIGNL1, ABCG2, CKS2, GBP3, CAMK1D, PRR7,
AIDA, STON1, SESN3, SH3RF1, IRX3, MELK, BLOC1S6, GOLGA6L5P, LGALS8, WDR12, RILPL2, CCNA2, GPNMB, PCDH11Y, WASF1, TET2, TYMS, GPR63, APCDD1, PBK, IGFBP2, NETO1, ENPP5, LINC00623, SLC44A1,
PTTG1, TSHZ3, NAIP, FN1, LOC100272216, GRK3, NTS, RFX5, ID3, EGFL7, RNF44, TUBB4A, SALL2, SOX8, NUP93, PLK2, CCNE2, ADAM2, PKHD1L1, TRIM59, DGKH, AMIGO2, NUSAP1, INSIG2, AR,
DDIT4L, GPER1, IL1RN, ADRA2A, OSR2, SEMA6A, HMGN2P46, LUZP2, PRKX, BRDT, HSPA4L, TK1, KHDRBS3, FZD3, JAKMIP1, IER5, BUB1B, RNF208, LRBA, UHRF1, TRPS1, SI, THG1L, DGAT2, GLMN,
SUSD4, TPX2, TP53INP1, SLFN5, NCAPG, C14orf132, HS6ST2, UPK3A, BID, RUMY4, SINHCAF, MAD2L1, H4C3, KIF20A, MMP16, BAMBI, RRM2, PLA2G7, CSMD1, DSEL, BCAM, CDK1, GINS1, HOXC13, SNHG19,
CENPW, SVIP, RGL1, UGT2B17, LINC00648, TXNIP, PLA2G2A, TRIP13, EPS8, SERPINI1, NIPSNAP3A, PUS7, FKBP9, GUSBP1, CDK8, ADD3, NFAT5, LOC285074, BTG2, ZNF680, FAM216A, SLC12A6, CACNA2D2, SLITRK3, PAG1,
PPP1R14C, DIO1, SPAG5, GRB14, PEG3, NDC80, DFFB, CDCA3, PABPC5, OIP5, PHC1, FOXM1, GRB10, SDC2

Study: GSE22606
